Organism: Homo sapiens
Source: Enrichr library LINCS L1000 Chem Pert
Set type: genes differentially expressed after treatment with a drug or compound
Resource: https://clue.io/

Up-regulated or higher (62):
SFRP1, VCAN, ME2, MAP1LC3B, OAT, AKAP12, GALC, GOLM1, SMARCA1, PRAF2, PFKM, COTL1, RHOB, ID3, CDC42EP3, FLRT2, FCGBP, CD14, S100A12, ANXA1, EZR, HSPD1, VDAC1, QPCT, PHLDA1,
PLIN2, CDKN1A, CYP51A1, CDH11, CD163, PLPP3, SH3BGRL3, CCNG2, XIST, TUBB2B, HMOX1, GULP1, SLC2A5, BCL2A1, SPOCK1, WWTR1, CXCL1, STOM, CXCL8, ALOX5AP, PTPRC, ZSCAN18, SKAP2, KLHL21, RND3,
FHL1, ARMCX2, CD24, ME1, DKK1, FBN2, CDH3, CCT2, NEFH, TIMP2, PDLIM4, POPDC3

Down-regulated or lower (27):
ADI1 ALB APOA1 APOA2 C3 CADM1 CDC25A CNOT7 FGB FGFR2 FGG FOLR1 GPM6A HLA-DQA1 IGFBP7 LOC100505650 MAOB MED1 MSLN PCNA PIP PLAAT3 POLE2 SNRPB SUV39H1
TIMM17B WT1

Gene list: LJP008 HCC515 24H-mocetinostat-0.37
